BRD-K83778500_AT-CSC-18 BRD-K01121114_PC3_24.0_h_10.0_um
Homo sapiens, Harmonizome dataset LINCS L1000 CMAP Signatures of Differentially Expressed Genes for Small Molecules

Set type: small molecule perturbation
Association: gene-small molecule associations by differential expression of gene following small molecule perturbation
Measurement: gene expression by L1000 assay

Increased expression (151):
CD55, CCL20, PLK2, SOX9, RIOK3, IFRD1, FEZ1, DDIT4, APOLD1, DUSP1, GARS1, GADD45B, SQSTM1, OPTN, KRT17, HSPA5, LAMB3, ECM1, IER5, EVI2A, OLFM4, CCNG2, HBEGF, PPIB, MAP1LC3B,
KRT14, PPP1R15A, 1060P11.3, MIR22HG, SLC38A1, ASNS, KRT6B, G0S2, CEBPG, CHI3L1, NUCB2, MTHFD2, YPEL5, CRELD2, PDGFA, HSPA6, HERPUD1, JUNB, NCF2, CLDND1, SAT1, HBP1, CXCL8, SULF1, KRT6A,
CDKN1A, CEACAM6, HMOX1, DSG3, ATF4, TRIB3, CD24, PHGDH, UAP1, SLC7A11, F3, MAFF, IFNGR1, PMAIP1, ARMCX3, CHAC1, EGFR, BTG3, DDIT3, PNRC1, PI3, ZIC1, TMEM176B, SERPINB1, HSPA13,
SLC3A2, SOD2, TNIP1, ARMCX1, JAG1, GTPBP2, NRIP1, IL1B, ISG20, UPP1, LARP6, ACKR3, PDGFC, EPAS1, SNHG32, DNAJB1, FN1, INHBA, IFI27, CD52, PALLD, SERINC3, NR4A2, GRB10, GADD45A,
AARS1, S100P, CARS1, RAB9A, MFAP5, RABAC1, CHIC2, SLPI, S100A8, GATAD1, GFPT1, BTG1, EIF1, VEGFA, SRGN, HLA-E, CBLB, ARHGEF2, S100A9, SEMA3C, MAP1B, WDR45, DNAJB9, NR4A3, SLC7A5,
ATF3, GPRC5A, KRT16, DYNC1LI2, WIPI1, ABHD4, KLF4, ZC3H12A, MAPKAPK5, LCN2, FBN2, TFAP2A, IRF6, IL1A, NEBL, IGFBP3, GOLT1B, HSPA1A, VGLL4, NAMPT, XPOT, CXCL3, PSAT1, WARS1, SARS1,
AREG

Decreased expression (75):
MCM5, FEN1, FOXM1, TNS1, PCLAF, KIF20A, C7, ASF1B, B3GNT1, SPC25, POLE2, RBPMS, OBSL1, HS3ST1, PLK1, PCNA, ESR1, LAMP5, MCM6, TMPO, DDX3Y, LMNB1, TFDP1, GREB1, HPGD,
BUB1, SUV39H1, MCM4, CIT, PRKAR2B, SUMO3, CCNA2, ALDH1A1, PEBP1, BIRC5, MCM2, DNM1, RAD54B, GTSE1, HOXC6, CENPF, MYBL2, STMN1, MCM3, ATAD2, E2F2, MKI67, TMEM97, PBK, TRIP13,
DLGAP5, CCND1, RFC3, CYP4B1, TYMS, CDK1, AK4, ICMT, KIF11, GINS2, ALDH1A2, DTL, GAL, CCNF, SOX4, LAPTM4B, SORD, LIG1, MCM10, CDC25A, IMPA2, LY6E, TOP2A, SHCBP1, LOC100505650
